ARF3
Homo sapiens, Harmonizome dataset CM4AI KOLF21J CRISPRi Gene Perturbation Atlas

ADP-ribosylation factor 3. ADP-ribosylation factor 3 (ARF3) is a member of the human ARF gene family. These genes encode small guanine nucleotide-binding proteins that stimulate the ADP-ribosyltransferase activity of cholera toxin and play a role in vesicular trafficking and as activators of phospholipase D. The gene products include 6 ARF proteins and 11 ARF-like proteins and constitute 1 family of the RAS superfamily. The ARF proteins are categorized as class I (ARF1, ARF2,and ARF3), class II (ARF4 and ARF5) and class III (ARF6) and members of each class share a common gene organization. The ARF3 gene contains five exons and four introns. [provided by RefSeq, Jul 2008] (NCBI Entrez Gene Database, 377)

Set type: gene perturbation
Association: gene-gene perturbation associations by differential expression of gene A following perturbation of gene B
Measurement: gene expression by RNA-seq

Increased expression (205):
MAG, FAM180A, ZSCAN5B, TOR4A, SLC26A9, FBXL8, SPINK4, HCRTR1, PGAM4, VTN, LILRA4, CD5, TUBA3D, KLHL33, RAB44, ACOT4, TBX22, SLC22A16, GJA4, SIX3, CD163, PCDHGB3, MYBPC1, ALPK2, ARSF,
OTUD6A, GADL1, LCN15, PSCA, TTLL8, CX3CR1, GABRA6, RSPO1, XCL1, OSR2, SH2D7, NME5, PDE7B, PAX3, PAX6, TYRP1, GFAP, LRRC63, CBLN2, LOC124901872, CCN6, CFAP65, TLE7, ROPN1B, TYROBP,
AANAT, TRPC7, PDF, AJM1, DUSP29, CFAP299, PNMA6F, FAM240C, MAP3K4-AS1, REELD1, LINC02798, LOC124903233, H3C14, ACP4, CEACAM8, ABCC11, PAPOLB, MPPED1, CCDC121, C1QTNF8, KLRF1, SETDB1, SIM2, CACNA1S, ULBP3,
IL1R1, PTH, STARD6, RDH8, GRAP, OR51M1, FAM228A, F5, CLEC6A, SDR16C5, WDR93, NR1I3, SETSIP, ZNF835, OR1M1, MKRN3, DUOX2, NANOGNB, CRYBB3, CYP2C18, AQP8, RSPH10B2, DNAH12, GAL3ST2, CABP5,
SLC25A52, PMP2, KRT15, DBX2, AMER2, POTEJ, GOLGA6D, C16orf78, EMP1, IL18RAP, LRRN4, C1orf105, GSC2, DLX1, SCNN1D, PRR35, HLA-DQA1, RELN, PCDHA13, PLA1A, IL40, CCL19, RASGRP3, SLC2A5, PCDHGA3,
PCDHGA7, FGF17, RNF145, TOR2A, EVPL, CPLX3, NRSN1, ANXA2R, SDSL, CACNG3, GRP, LPO, G6PC2, GPR78, FGF4, ST18, TMPRSS15, RTN4RL1, TEX38, CHRNA10, ACY3, CHD5, VWA5B2, GALNTL5, MALL,
LIN28B, IFIT1, ZCCHC8, PNMA3, INPP5A, SYF2, NPHP4, SLC37A1, DRICH1, IFIT2, MSL2, LMAN2, PLIN5, XRCC6, LOC728743, NUP37, ACMSD, SHD, RILP, LGALS14, BMP6, STK16, SMARCD3, TGFBI, H2BC13,
POMZP3, PRSS27, MED31, LZIC, XK, EME1, PRRC2C, SLC2A10, WDR91, SYS1, PCBP2, RIPK2, PPP2R5E, ERO1A, FAM114A1, BICDL1, TAS2R20, MCTS1, MACC1, RHOF, IP6K2, CDK7, LRP12, SARNP, MED19,
COX6A1, LEFTY2, CLEC4A, PRELID2, BORA

Decreased expression (106):
FAM50A ABCG4 TPH2 HSBP1L1 ZCCHC10 TEKT3 ZNF260 ARF3 SNRPN KCNH4 GHDC GDPD2 ADGRL4 RAB24 INSL3 MASP2 EID3 ZNF573 SLC25A20 RUFY4 SHC2 KCNJ8 MCOLN3 SLC22A13 OR6A2
SYTL5 GPRC5A CLNK ITIH6 FGF8 SPHK1 DRP2 TIGIT NACA2 HLA-DOB SPEF2 CALCA VWF CTSO NCR1 NAT2 AFG1L PTPN22 C3orf80 FNDC5 GFI1B PCDHB9 OR52A5 NLRP14 ANKRD61
NIPSNAP3B CCDC177 LSMEM2 SPATA21 USP30 MDH1 H2AC6 NKX3-1 KHDRBS3 NCK2 PIK3C3 GGH ZNF491 KIAA0930 APELA GPX8 NECAB1 CPT1B COL9A1 USP46 ZNF496 ARMH1 SMU1 H6PD SOX6
ARHGAP1 BEX3 TYW3 NAALAD2 HID1 SAMD10 METTL1 SEPTIN4 ABCC10 C6orf163 WFDC10B MXD3 DPAGT1 PCDHGA5 SPARCL1 VILL SYT11 TMEM50A ZFYVE27 ZNF784 ZC3H11C OAT AGFG2 C18orf32 TNPO2
SERPINB1 XKR4 GSK3A RB1CC1 PHETA1 NPEPPS
